Organism: Homo sapiens
Source: Harmonizome dataset CMAP Signatures of Differentially Expressed Genes for Small Molecules
Set type: small molecule perturbation
Association: gene-small molecule associations by differential expression of gene following small molecule perturbation
Measurement: gene expression by microarray

Increased expression (94):
MAPT, SLCO2A1, RIBC2, HRG, APOA4, EXT1, SLC4A1, ATP10B, CXCL3, WNT1, SLC18A2, PBOV1, ADRB1, PVR, NUDT11, KCNMA1, L3MBTL1, ACTA2, GPR35, ATP9A, CCL22, RBM12B-AS1, CRISP2, PKP3, MYLK,
IL1RN, KRT14, KCNC1, PDE11A, REG1A, MOXD1, RIPPLY3, ACE, HES1, EPB41, SIGLEC5, HOXD13, PRM2, GLRA2, DNALI1, CDK2, EYA3, HTR1D, PRM1, CHGA, TNFRSF8, INTS15, KCNH1, LRRTM2, LOXL1,
AKAP6, FSTL4, MMP24, TSHR, MCF2, TLE1, ACOXL, ST6GALNAC2, KLC2, SLC6A9, SPTBN5, NMUR1, LAMA3, ALOX15B, ZPR1P1, MAP3K12, RBBP4, TCAF1, LARGE1, DMC1, PPP1R2C, WNT8B, KIF1C, DAB2, CRYBB1,
CLEC10A, LLPH, ARTN, KIF1A, ALDH6A1, SOX5, CSN2, RPL10L, FGFR2, COL5A1, NRG1, ITGB8, KCNK12, CCR7, LHX1, MTCP1, PIERCE1, ST8SIA1, ATP2B3

Decreased expression (96):
- TRPV1 (transient receptor potential cation channel subfamily V member 1)
- TUBB2A (tubulin beta 2A class IIa)
- PIGQ (phosphatidylinositol glycan anchor biosynthesis class Q)
- FAM131A (family with sequence similarity 131 member A)
- P2RY11 (purinergic receptor P2Y11)
- MS4A4A (membrane spanning 4-domains A4A)
- WDR62 (WD repeat domain 62)
- ATG10 (autophagy related 10)
- SCG5 (secretogranin V)
- GNRH1 (gonadotropin releasing hormone 1)
- IGFBP2 (insulin like growth factor binding protein 2)
- DTX2 (deltex E3 ubiquitin ligase 2)
- AMPH (amphiphysin)
- RAB17 (RAB17, member RAS oncogene family)
- RHOB (ras homolog family member B)
- CCDC186 (coiled-coil domain containing 186)
- CD300C (CD300c molecule)
- MUL1 (mitochondrial E3 ubiquitin protein ligase 1)
- ALS2CL (ALS2 C-terminal like)
- FKBP9 (FKBP prolyl isomerase 9)
- TANC2 (tetratricopeptide repeat, ankyrin repeat and coiled-coil containing 2)
- STATH (statherin)
- OSGEPL1 (O-sialoglycoprotein endopeptidase like 1)
- ZNF768 (zinc finger protein 768)
- TMEM242 (transmembrane protein 242)
- SLC25A23 (solute carrier family 25 member 23)
- GDAP1 (ganglioside induced differentiation associated protein 1)
- PARP16 (poly(ADP-ribose) polymerase family member 16)
- SSBP3 (single stranded DNA binding protein 3)
- SNX15 (sorting nexin 15)
- SPATA2L (spermatogenesis associated 2 like)
- CLEC4E (C-type lectin domain family 4 member E)
- DNAH17 (dynein axonemal heavy chain 17)
- WASF3 (WASP family member 3)
- CBLIF (cobalamin binding intrinsic factor)
- FBXL7 (F-box and leucine rich repeat protein 7)
- GPC3 (glypican 3)
- C4BPA (complement component 4 binding protein alpha)
- CD37 (CD37 molecule)
- USP53 (ubiquitin specific peptidase 53)
- DHRS11 (dehydrogenase/reductase 11)
- FHL3 (four and a half LIM domains 3)
- SLC17A2 (solute carrier family 17 member 2)
- MYBPH (myosin binding protein H)
- STAP1 (signal transducing adaptor family member 1)
- RASAL2 (RAS protein activator like 2)
- QSER1 (glutamine and serine rich 1)
- PROCR (protein C receptor)
- NABP1 (nucleic acid binding protein 1)
- APOBEC2 (apolipoprotein B mRNA editing enzyme catalytic subunit 2)
- PIM1 (Pim-1 proto-oncogene, serine/threonine kinase)
- FOXN2 (forkhead box N2)
- H1-5 (H1.5 linker histone, cluster member)
- TCTA (T cell leukemia translocation altered)
- LZTR1 (leucine zipper like post translational regulator 1)
- SLAMF7 (SLAM family member 7)
- A1CF (APOBEC1 complementation factor)
- ADA2 (adenosine deaminase 2)
- INCENP (inner centromere protein)
- ZNF492 (zinc finger protein 492)
- TEC (tec protein tyrosine kinase)
- SCGB2A2 (secretoglobin family 2A member 2)
- GCNT2 (glucosaminyl (N-acetyl) transferase 2 (I blood group))
- PROS1 (protein S)
- NOL10 (nucleolar protein 10)
- BHMT2 (betaine--homocysteine S-methyltransferase 2)
- GUCY1B2 (guanylate cyclase 1 soluble subunit beta 2 (pseudogene))
- NFE2L3 (NFE2 like bZIP transcription factor 3)
- PER3 (period circadian regulator 3)
- ABCC6 (ATP binding cassette subfamily C member 6)
- IFT70A (intraflagellar transport 70A)
- BAG4 (BAG cochaperone 4)
- SPATA20 (spermatogenesis associated 20)
- ELAVL3 (ELAV like RNA binding protein 3)
- EMILIN2 (elastin microfibril interfacer 2)
- AMDHD2 (amidohydrolase domain containing 2)
- GTF2IRD1 (GTF2I repeat domain containing 1)
- EXO5 (exonuclease 5)
- KIAA0753 (KIAA0753)
- USB1 (U6 snRNA biogenesis phosphodiesterase 1)
- TRPS1 (transcriptional repressor GATA binding 1)
- S100A12 (S100 calcium binding protein A12)
- ARR3 (arrestin 3)
- THEM6 (thioesterase superfamily member 6)
- SPINT1 (serine peptidase inhibitor, Kunitz type 1)
- ANKRD55 (ankyrin repeat domain 55)
- PPP4R3B (protein phosphatase 4 regulatory subunit 3B)
- NBR2 (neighbor of BRCA1 lncRNA 2)
- LTBP2 (latent transforming growth factor beta binding protein 2)
- ZNF219 (zinc finger protein 219)
- SYCP2 (synaptonemal complex protein 2)
- KLHL21 (kelch like family member 21)
- SLC35F6 (solute carrier family 35 member F6)
- CDY1 (chromodomain Y-linked 1)
- GPATCH2L (G-patch domain containing 2 like)
- BGLAP (bone gamma-carboxyglutamate protein)

Set: diloxanide-3062
